Plasmodium berghei ANKA_mouse_brain (Balb/C mice)_GDS3145_microbe:196
Mus musculus, Enrichr library Microbe Perturbations from GEO

Study: GDS3145
Set type: genes differentially expressed after infection
Resource: http://www.ncbi.nlm.nih.gov/geo/

Up-regulated or higher (257):
Mpp3, Sh3gl2, Scg5, Slc38a1, Stmn4, Park7, Hpf1, Dynlrb1, H2az1, Ndufs6, Stmn2, Gprasp1, Gatd3a, Sptan1, Nedd8, Sptbn2, Acot7, Ly6a, Rasal2, Stmn3, Ncor1, Rps3a1, Fabp7, Snrpn, Sparcl1,
Selenow, Ndufb7, Rtn1, Rasl11b, Hnrnpc, Rpl36, Cox7a2l, Ubb-ps, Rps6-ps4, Rps23, Ddx3x, Rpl13, Atp6v1d, Rbfox1, Uqcrfs1, Gpr162, BC094435, Tpi1, Malat1, Hmgn2-ps1, Rps8, Mt3, Tipin, Marchf7, H3f3b,
Ndufb3, Uchl1, Hnrnpa3, Arl3, Pdcd5, Itm2c, Elob, Rps7, Rrp1, Psap, Purb, Tuba1b, Gstm5, Gng3, Fam81a, Rps20, Vsnl1, Srsf5, Gm10709, Rpl26, Cbln3, Grcc10, Ap1ar, Penk, Stmn1,
Ndufb8, Rpl31-ps17, Rpsa, Sfr1, Kcnma1, Gm12191, Rgs4, Ndufb10, Ttc3, Rpl37rt, Mapt, Fkbp2, Tesc, Clns1a, Rpl36a, Hsph1, Luc7l2, Gstp1, Rps24, Pam16, Kcna1, Fkbp1a, Mpnd, Ap1s1, Gapdh,
Hpca, Lmo4, Ndufa8, Ndufv2, Atp6v1g2, Cox8a, Ptms, Snhg11, Cbln1, Myl6, Meg3, Bcl11b, Prdx2, Gabrb1, Rpl13a, Kcnc1, H2bc13, Rpl8, Erdr1x, Mlf2, Slc25a4, Timm17a, Gm11702, Anp32a, Hsp90aa1,
Cfdp1, Septin3, Mapk10, Gm5805, Olig1, Gm5526, Rps9, Clta, Gm6788, Hnrnpab, Ndufa5, Arhgdia, Rpl31-ps12, Rpl3, Rpl41, Chchd2l2, H1f0, Hnrnpdl, Lamp5, Cplx2, Stard7, Rabggtb, Hsp90ab1, Rab5c, Tecr,
Rpl23, Bex1, Srp9, Rps14, Rpl37a, Scn1b, Rps27a, Rps18-ps6, Apoe, Rps17, Dnajc8, Rab6b, Atp1a2, Rpl10a, Susd4, Saraf, Pomp, Fbxw7, Dmtn, Btg2, Ndufc1, Ppp1r1b, AY036118, Ahsa1, Tac1,
Nsfl1c, Rps15, Fau, Mt1, Rps16-ps2, Psmc5, Gm8225, Rpl5, Npm1, Mrfap1, Mdh1, Celf4, Rps18, Chn1, Camkv, Mdh2, Ly6c1, Gm4076, Rpl6, Snca, Atp6v0e2, Ca11, Rps29, Rpl4, Pfdn2,
Nme1, Caln1, Gap43, Plpp3, Rplp2, Serf2, Rpl21, Rpl27a, Gria2, Scg3, Gh, Rab33a, Rpl10, Serpine2, Bex2, Gstm1, Pde1b, Glo1, Ndufa1, Chgb, Snhg8, Gm13430, Gm16374, Aldoc, Arl6ip1,
Cfap36, LOC100503055, Tpt1, Calm2, Vti1b, Eef1b2, Tgtp1, Syne1, Gria1, Emc2, Scg2, LOC100044627, Oaz1, Nudc, Rpl14, Tmem147, Dctn3, Wfs1, Rps4x, Rplp1, Rps2, Mprip, Arpp19, Rab2a, Ero1a,
Dnajc7, Trappc3, Tceal3, Rps5, Timm8b, Ndrg2, Arpc3

Down-regulated or lower (343):
Igfbp2 Tmsb4x Pptc7 Btbd3 Neurod1 Atp5mc3 Rcn2 Uba1 Ptges3 Maged1 Eif4g2 C1qa Rps3 Hacd3 Rtl8a Dhx15 Ca2 Slc2a1 Ptn Itm2a Qrich1 Tmem176b Map1lc3a Zic1 Nop10
Mal Rpl36al Atp6v0c Fos Rac1 Rpl19 Pcsk1n Atp6v1h Astn1 Pnrc1 Tspan2 Pcbp1 Herpud1 Klc2 Hspb1 Ctsd Gpm6a Rps15a Id1 Hexb Mtmr6 Elovl5 Scn2a GM19420 Serinc3
Gps1 Glrb Rnf130 Mcl1 Dennd5a Extl2 Atp6v0e C1qtnf4 Pfn1 Actg1 Mid1ip1 Mlc1 Egr1 Rab6a Atp1b3 Csf1r Rnf208 Hprt1 Kctd12 Mxi1 Serinc1 Hycc2 Nlgn2 Ndfip1 Ppp1cb
Rnd2 Nefl Vdac1 Ppia Pcp2 Ywhaz Sbk1 Cpe S1pr1 Vamp2 Ckb Atp6ap2 Selenot Trim32 Pgam1 Reep5 Nr4a1 Calr C1qc P2ry12 Gabarapl1 Dusp6 Tspan13 Slco1c1 Coxfa4
Cox6b1 Snx17 Dner Atp6v0d1 Rbbp4 Amd1 Rpl17-ps10 Mbnl1 Hspa8 Ppt1 Gpx4 Matr3 Ncdn Gja1 Tsc22d3 Fth1 Ube2d3 Clstn3 Hax1 Ywhag Cct6a Ldhb Sst Sgk1 Schip1
Arl5a Eno1b Chchd2 Trappc2l Qdpr Gdi2 Vim Rpl22l1 Per1 Tmed2 Cldn11 Stxbp1 Gm10269 Atp5mj Ndufb6 Slc4a10 Fabp5 Cox7c Apod Bhlhe40 Gjb6 Plp1 Dbp Spcs1 Spock2
Cst3 Pdxp Mgst3 Ttr Arc Slc22a17 Rps26 Hnrnpk Top1 Atp1b1 Plekhb1 LOC100503721 Prdx6 Id3 Hba-a1 Spred1 Dnajb4 Selenof Thy1 Morf4l1-ps1 Gabra1 Ubr3 Ski Xbp1 LOC100504128
Hbb-b1 Ctss Atp5po Cbx3 Cggbp1 Nbea Pip4p2 Prepl Lxn Slitrk1 Rnase4 Mif Wdr6 Rpl18 Arln Laptm4a Wnk1 Psenen Rsrp1 Rps11 Klhl9 Cox6a1 Kbtbd2 Hspa5 Nap1l2
Uqcrc1 Vdac3 Nap1l5 Bzw1 Prdx1 Calm3 Ugt8a Gm13363 Atp2a2 Slc38a2 Rtn3 Gsdme Ywhae Atp6ap1 Eps15 Psmb7 Tuba1a Tspan3 Pnp Pdia3 Wasf1 Ptgds Trf Rgs8 GM20253
LOC100504949 Cd81 Klf10 Clstn1 Actr2 Rap1b Eif1 Trp53inp2 Clu Got1 Rnf13 Pla2g7 Mt2 Fbxo33 Fcgr3 Naca Itm2b Vapa Cd9 Ank Dusp14 Ndufa11 Plekhb2 Dbi Manf
Eno2 Tyrobp Pebp1 Nckap1 Atp5mc1 Mbp Dnajb1 Glul Lrrc58 Cltc Pfkm Prkaca Tmbim6 Ndufa7 Nr1d2 Por Septin7 Nme2 Rpl17-ps9 Errfi1 Ly86 Nnat Psmb3 Tra2b Slc6a1
Rabac1 Dennd11 Cnp Tspyl1 Enpp2 Itfg1 B2m Ywhah Msmo1 Qki Cox6c Rbm3 Ppp1r3c Rab3a Mpc1 Selenop RAB1 Slc1a3 Rtl8c Morf4l2 Eef2 Tspan7 Marchf6 Sec23a Pten
Igf2 Sacm1l Rpl39 Plk2 Cox7a2 GM3601 Frmd6 Ndufb4 Ndrg3 Gabra6 Scd2 Hsd11b1 Ccng2 Rap1gds1 Rpl23a Ube2n Snx10 Tmsb10 Pfn2 Snap91 Rnaset2a Tjp1 Rhob Capza2 Gm10268
Tsc22d1 Gm12481 Cdc50a Btg1 Glud1 Lamp2 Picalm Rasgrf1 Phyhipl Atp6v1c1 Vtn Tubb2a Pom121 Atp5me Ca8 Skp1 Cryab Klk6
